Organism: Rattus norvegicus
Source: Enrichr library TG GATES 2020
Set type: genes differentially expressed in rat or human cells and tissues after a compound
Resource: https://toxico.nibiohn.go.jp/english/

Genes (221):
Zfp568, Dhx36, Aldh5a1, Sdc1, Slc27a5, Rora, Deptor, Med13, Irs2, Ssr3, Sync, Borcs7, Ociad2, FAM177A, Zdhhc23, Gaa, Tom1l1, Cnot7, Ltc4s, Paip1, Sik2, Eef1e1, Rcan2, LOC100912167, Jun,
Pfkfb1, Tgfa, Tp53inp2, Slc25a25, Adh4, H6pd, Trib3, Slc6a9, Tspan12, Slc3a1, Stx18, Ankrd44, Foxa3, Eef1akmt2, Cirbp, Hsd17b2, Paqr9, Fbxo33, Fyttd1, Polr1f, Cask, Adipor2, Tmem144, Prcp, Pik3r1,
Rabgef1, Osbpl3, Fmr1, Slc1a2, Acot4, Cryl1, Ano6, Zfp395, Cyp2a1, Dcun1d4, Tgfbr1, Igg-2a, Adh1c, Rhob, Map3k12, Hnrnpa2b1, Nr1d2, Zzz3, Ablim3, Abcc3, Bmp2k, Chd1l, Slc30a7, Ppp2r5e, Adam15,
Lox, Obp3, Klf15, Gsta3, Sorl1, Ilf3, Hmgcr, Apoa4, Pabpc1l2a, Serpinh1, Hexb, Csad, LOC102547700, Nlk, Ccnd1, Cib2, Ppp3r1, Ube2g2, Slc13a3, Slc6a13, Gnb1, Ctdspl2, Gnl3, Omd, Ly75,
Id2, PRSS43, Usp1, Slc25a12, Ptbp3, Pex11a, Coq10b, Larp4b, Herc3, Adora2b, Arhgap26, Nrbp2, Enpp2, Il33, Armc1, Cidea, S1pr2, Ehhadh, Hbs1l, Slc22a8, Slc17a1, Cxcl14, Tmem252, Slc38a3, Efna5,
Wfdc21, Foxn3, Hao2, Cemip, Fn3k, Asl, Orc4, Serf1, Glyatl2, Arrdc3, Manea, Sanbr, Sulf2, Hdac2, Spin2b, Crem, Inhba, Dnajb6, Mgat4b, Txlng, Pxmp4, Zfp68, Tmem263, Sult2a6, Lysmd4,
Dact1, Onecut2, Skil, Aldh1a1, Poteml2, Fdx2, Ube2j1, Trim24, Aox1, Cers6, Grtp1, Foxh1, Ppp1r2, Tiparp, Ppm1k, Uba5, Slc4a1, Tc2n, Reep6, Ppp2r1b, Ggact, Rgs16, Cdh17, Acsm2, Abhd2,
Rcan1, Tfe3, Hao1, Utp18, Mtfr1, LOC257642, Gck, Cyp8b1, Atl2, Hnrnpa1, Lrrc8c, RPS4L, Wdr89, Ugt2b34l1, Hsdl2, Pklr, Ugt2b1, 4933427D14Rikl, C1galt1, Wipi1, Igfbp2, Nabp1, Marveld1, Ildr2, Cyp1a2,
Ccnyl1, Pcsk6, Nfyb, Cbfb, Dipk2a, Xiap, Il1rap, Slc17a3, Zfp148, Ndufaf4, Stra6l, LOC100911033, Drgx, Nsun4, Gstt1, Hdip1, Akirin1, Ube3al1, B3gnt2, Obi1, Gstm7

Gene list: 28d FP
